Buflomedil-615 mg/kg in CMC-Rat-Heart-5d
Rattus norvegicus, Enrichr library DrugMatrix

Set type: genes differentially expressed in rat or human cells and tissues after a compound
Resource: https://ntp.niehs.nih.gov/drugmatrix/

Up-regulated or higher (297):
Abcc1, Abra, Acadm, Acads, Acat1, Ackr3, Acox1, Acta2, Adamts1, Adora3, Adra1b, Akap17a, Alas1, Alb, Aldh6a1, Anapc2, Anxa5, Apoe, Apoo, Araf, Arhgap21, Atf3, Atp1b1, Atp5f1a, Atp5f1c,
Atp5mc2, Atp5mf, Atp5pb, Atp5po, Baat, Banf1, Bola3, Brd2, Bri3, Btg2, C17h6orf62-ps1, C1qc, Calm2, Capn15, Casq2, Cav1, Ccl2, Ccn2, Ccng1, Ccr5, Cd36, Cd63, Cdh13, Cdv3l1, Cfl1,
Chpt1, Cidea, Cisd3, Clic4, Coa5, Col6a1, Cops4, Cox17, Cox5a, Cox7b, Cox8b, Crat, Cryab, Csrp3, Ctsd, Cxcl1, Cyb5b, Dapk1, Depp1, Dhrs7c, Dlat, Dot1l, Dram2, Dsp, Dyrk2,
Ece1, Eci3, Egr1, Ehd1, Ehd4, Eif3h, Eif5, Eif5b-ps1, Emc10, Enc1, Enpep, Etfb, Ewsr1, Faap24, Fabp4, Fam120a, Fam162a, Fgf9, Fh, Fhl1, Fhl2, Fitm1, Fkbp1a, Flna, Fmc1,
Fos, Foxa3, Gask1b, Gbe1, Gclm, Ghdc, Git1, Gja1, Glod5, Glul, Gmpr, Gsta2, Hadhb, Hdac5, Herpud1, Hmgb1, Hp, Hrg, Hsd17b10, Hsd17b12, Hspa5, Hspa8, Hspb7, Hspb8, Idh3g,
Ifngr1, Ifrd1, Ilk, Inhbe, Irf2bpl, Irf7, Irf9, Isg20l1, Itgb1, Itm2c, Jam2, Jun, Junb, Katnbl1, Kcna2, Kcnt1, Klf4, Lamb2, Ldhb, Lgals1, Lhfpl6, Lix1l, Lmcd1, Lmod2, LOC120101643,
Lrpprc, Luc7l2, Mag, Man1c1, Man2c1, Map2k5, Mavs, Mdh2, Me3, Med1, Mfn1, Mgp, Mif, Mrpl18, Mrps5, Mtus1, Mybpc3, Myh11, Myh9, Myl3, Ncoa1, Ndufa10l1, Ndufa5, Ndufb10, Ndufs6,
Ndufv2, Nedd4, Nexn, Nipsnap1, Nisch, Nit2, Nnt, Npm1, Nptxr, Nr1d2, Odc1, Ola1, P2rx5, P4hb, Papss1, Pcca, Pcsk7, Pde4dip, Pdk2, Pdk4, Pdlim1, Pdlim3, Pdp1, Pecr, Per1,
Perp, Pfkm, Pgk1, Phospho1, Pitpnb, Plaat3, Plcg1, Pld2, Plec, Plekhb2, Plet1, Pln, Plpp7, Pmpca, Polr2f, Popdc2, Ppfibp1, Ppm1f, Ppp1cb, Ppp1cc, Ppp1r18, Ppp4r3a, Prdx1, Prdx2, Prkar1a,
Psmd11, Psmd2, Pts, Ran, Rangrf, Rbm39, Retsat, RGD1561181, Rpl29, Rpl32, Rpl6, Rps15, Rps17, Rps6, Rps7-ps20, Rrad, Samm50, Schip1, Selenow, Septin2, Sertad1, Sesn1, Sgcb, Shank3, Slain2,
Slc12a7, Slc25a3, Slc25a4, Slc2a4, Slc38a2, Slc4a3, Smad5, Smim7, Spcs3, Spop, Stk10, Strip1, Suclg1, Tcea3, Tfrc, Tgoln2, Timm10, Tln1, Tm9sf2, Tmed2, Tmem65, Tmem82, Tnni3k, Tns1, Tob2,
Tpm1, Tpt1, Trak2, Trappc2, Trim63, Tsc22d1, Tuba1b, Txlnb, Txnip, Ugp2, Uqcrh, Use1, Uso1, Usp2, Vegfa, Vegfb, Vps4a, Xirp1, Ybx1, Zfp36, Zfp36l2, Zfp638

Down-regulated or lower (303):
Actn2 Vamp5 Rgs5 Rpl39 Kmt5a Clpx Pmvk Med25 Cdipt Rarres2 Mrpl42 Ybx3 Id3 Pxmp4 Neurl2 Itpa Sod2 Ibsp Sh3bgr Acot13 Tagln2 Txndc15 Mknk1 Fth1 Palm2akap2
Mypn Cox10 Ccni Rpsa Sorbs2 Casq1 Lman2l Tnni3 Ubxn6 Hopx Tpd52l1 Eif4ebp1 Scoc Cfap20 Agl S100a16 Pkig Zfp36l1 Dohh Psme2 Tubb5 Cavin3 Maf1 Mrpl28 Lzts2
Rps11 Mrps9 Cr1l Mrpl43 Mfn2 Lman1 Dnajc8 Mbd3 Hip1r Bckdk Acadl Pnrc1 Uqcrc2 Pkp2 Tprg1l Park7 Alas2 Akr1a1 Tmem50a Lypla2 Guk1 Cox14 Bsg St3gal6 Hibadh
Lamtor2 Mrpl15 Emc6 Psmd13 Ankmy2 Psmb7 Cstb Rnase4 Dcn Plaa Fbh1 Ndufa3 Kmt2b Swi5 Tcp1 Akr1b1 Cox19 Ndufb11 Atp5f1d Hbs1l Fundc1 Tmem256 Cuta Ppp2ca Akr1c14
Acadvl Htra3 Rpl23 Popdc1 Mterf4 Pyroxd2 Ctsf Gpat4 Nap1l4 Tppp3 Mrpl9 Adprhl1 Uba2 Bzw2 Ccdc141 Cavin2 Cycs Sdf4 Amhr2 Lage3 Lias Tpm2 Sox18 Col4a1 Sypl1
Kgd4 Psmd3 Plekhf1 Fbxo9 Ppm1a C13h1orf115 Hacd2 Copb2 Inpp5a Dctn5 Pabir1 Cib1 Rps10 Cd74 Timm21 Ccz1 Tubb4b Mrps7 Tbc1d9b Doc2g Tsen15 Ptgr2 Ciapin1 Hprt1 Dnpep
Cyb5a Mrps16 Kcnj8 Tmem204 Cox6a2 Rnf114 Mrps33 Rps20 Cavin1 Rnf10 Mrpl30 Rhot1 Acaa2 Tep1 Rhoc Htra1 Immt Churc1 Map1a Lamp1 Stmn1 Nme2 Sh2b1 Tmem14c Rpl12
Hcfc1r1 Arl8b Hadh Fbln5 Abhd18 Ldhal1 Plpp3 Ldha Rock2 Sdhb Eif2s3 Mrpl16 Spink8 Pmp22 Vcf1 Micos10 Iqsec2 Tmem80 Sf3b2 Cdc42 Pnpla2 Mrpl53 Rpl35a Ypel3 Tle5
Ca14 Selenof Tsen34 Pacc1 Adam15 Grpel1 Btf3 RGD1563521 Rps19 Babam2 Pmm2 Gpx3 Rps3a Sln Bag3 Msrb1 Tmem38a Mylk3 Psme1 Ttc1 Hmga2 Sub1 Kiaa1191 Mpnd Mrps35
Selenop Cox7a2l Phb2 Uqcc2 Sorbs1 Ube2z Ube2b Igfbp5 Chchd3 Cxxc5 Slc6a8 Sparc Psmd4 Arf4 Acta1 Psma4 Pgam1 Napa Cdc5l Snw1 Mpc1 Hrc C18h18orf32 Mrps12 H1f0
Ramp2 Ccnd2 Btbd1 Rtl8a Pnrc2 Dennd4b Ubl3 Tmcc2 Gpc1 Prph Maged2 Penk Baiap2 Ptp4a3 Mrpl41 Clic2 Arl2bp LOC685548 Cdkn1a Fads3 Dnlz C10h17orf58 Hspe1 Hspb6 Nudt4
Sar1b Lig1 Dhrs11 Pfdn5 Laptm4b Macrod1 Efr3a Atp6v1c1 Mrps24 Bmal1 Ndufb5 Cops6 Tmem147 Ube2g2 Txn1 Urod Kdelr1 Ndufs7 Tmem126a Dab2ip Ltbp4 Ppargc1a Mrps27 Tspan3 Acyp1
Cisd1 Atp5mc3 Nrep
